Genes Up-Regulated In Mural Cells Of R6/2 Vs WT PMID32681824
Homo sapiens, Enrichr library HDSigDB Human 2021

Study: PMID:32681824
Set type: gene signatures collected for Huntington's disease research
Resource: https://www.hdinhd.org/

Genes (140):
ABCA1 ACSS3 ADAM12 ADAMTS15 ADGRB3 AGMO AHCYL2 ALCAM APC APOD APP ARID5B ARL15 ARNT2 ATAD2B ATP1B1 AUTS2 BCLAF1 BICC1 BMP6 BRAF CADM2 CELF1 CEMIP CFH
CHRM3 CPEB3 CPED1 CREBBP CSMD3 CTNNA2 DAPK1 DHX36 DIP2C DLG2 DOCK5 EDIL3 EFNA5 ENPP2 EXT1 EYA1 FAM193A FBXL7 FCHO2 FHIT FKBP5 FLRT2 FOXP1 FOXP2 GALNT17
GATAD2B GNAS GPATCH8 GPC6 GPM6A GRID2 HNRNPR HSPA8 KANSL1 KCND2 KCNK2 KMT2C LAMA2 LDB2 LPAR1 LRMDA LRP1B LSAMP MACF1 MAGI2 MBD5 MDGA2 MERTK MGAT4C MICAL3
MITF MSI2 MYCBP2 NAALADL2 NAV3 NBEA NCKAP1 NCOA1 NFAT5 NFIA NKAIN2 NRXN1 PAM PARD3 PAWR PBX1 PCCA PCDH7 PCDH9 PCM1 PDGFD PDGFRA PDZRN3 PLA2G4A PLCB4
PLPP3 PPP2R3A PRKCA PTGDS PTPRD RAB2A RALYL RANBP3L RBFOX2 RGS7BP ROBO1 ROCK1 RTN3 SDK1 SEMA5A SETBP1 SGCD SGCZ SIPA1L1 SLC1A3 SLC24A3 SLC38A2 SLC4A10 SLC7A11 SMARCA2
SNED1 SSH2 STK39 TENM2 TENM3 TPK1 TRPM3 TSHZ2 TTR UBE2E2 UST VPS13B ZBTB16 ZFHX4 ZNF148
